CPC006 PL21 6H-tl hras26 brd-k01877528-10.0
Homo sapiens, Enrichr library LINCS L1000 Chem Pert

Set type: genes differentially expressed after treatment with a drug or compound
Resource: https://clue.io/

Up-regulated or higher (121):
DGCR11 HUS1 ITGB2 DTL DSN1 AGO2 ADAMTS8 ZXDB RAMP2 COPS7B KCNJ12 PPP2R5D ANK1 AASS ZXDC HNF4G ERBB3 SYNRG DCAF11 ADH5 COPZ2 IFRD1 FZD7 HSPH1 ALDH18A1
HIGD1B SPACA9 ARHGAP19 CACNG4 DOCK6 MELK BCR EPB41L3 SUB1 DNTTIP2 EP300 SGF29 HOMER2 COCH NR0B2 CAPRIN1 AGRN ERLIN1 CREB1 AREG NR0B1 CCKAR DDX28 AAK1 DLEC1
FKBP1A PSMA2 COX7C ESR1 RABL6 PTMA ARHGAP22 SMC1A CRBN HSP90B1 ZWINT GOLGB1 AK2 NRXN3 ANKRA2 NPBWR2 CEP104 NTRK2 HEMK1 DICER1 HDC PHGDH DPM3 POU3F2 JPT2
RFC5 PMP22 EPOR EDA CPA2 ANXA2P1 ARHGAP35 ANXA2P2 TMPRSS3 STX1A AURKA PATJ APEH CYP2W1 KLHL26 KERA PKP3 CDHR1 PCNX1 ABR FOXC2 TRIM13 PSORS1C2 PTK2B GTF2H2B
DMWD RARB TBC1D1 DUT NPM1 GPR22 COPS8 DUSP5 CLEC16A CCNC EN1 ZNF586 IGHM KNOP1 CACFD1 LIN7A CACNG5 BTF3P11 SLC19A4P COMT GRIN1

Down-regulated or lower (36):
- ACKR4 (atypical chemokine receptor 4)
- AFM (afamin)
- ANK3 (ankyrin 3)
- ARL6IP4 (ARF like GTPase 6 interacting protein 4)
- ASXL2 (ASXL transcriptional regulator 2)
- BRCA1 (BRCA1 DNA repair associated)
- CCDC144A (coiled-coil domain containing 144A)
- CDK2 (cyclin dependent kinase 2)
- CPNE1 (copine 1)
- CRK (CRK proto-oncogene, adaptor protein)
- CYP1A1 (cytochrome P450 family 1 subfamily A member 1)
- CYP2A7 (cytochrome P450 family 2 subfamily A member 7)
- DNAJC9 (DnaJ heat shock protein family (Hsp40) member C9)
- FAM117A (family with sequence similarity 117 member A)
- FBXW4P1 (F-box and WD repeat domain containing 4 pseudogene 1)
- FKBP4 (FKBP prolyl isomerase 4)
- G3BP1 (G3BP stress granule assembly factor 1)
- HERC6 (HECT and RLD domain containing E3 ubiquitin protein ligase family member 6)
- HLA-DRA (major histocompatibility complex, class II, DR alpha)
- HROB (homologous recombination factor with OB-fold)
- HTR3A (5-hydroxytryptamine receptor 3A)
- ICAM1 (intercellular adhesion molecule 1)
- ICAM3 (intercellular adhesion molecule 3)
- KIF20A (kinesin family member 20A)
- KLF3-AS1 (KLF3 antisense RNA 1)
- NIBAN1 (niban apoptosis regulator 1)
- NMT1 (N-myristoyltransferase 1)
- NTRK2 (neurotrophic receptor tyrosine kinase 2)
- OXCT1 (3-oxoacid CoA-transferase 1)
- PLS1 (plastin 1)
- PTGS2 (prostaglandin-endoperoxide synthase 2)
- RAB27A (RAB27A, member RAS oncogene family)
- RPL39L (ribosomal protein L39 like)
- SMNDC1 (survival motor neuron domain containing 1)
- YJU2 (YJU2 splicing factor homolog)
- ZNF821 (zinc finger protein 821)
